Organism: Homo sapiens
Source: DSigDB
Evidence: expression signature from Connectivity Map microarrays

Down in HL60 cells (4):
GPR18 CYP1B1 CXCL8 CCL2

Up in HL60 cells (30):
MT2A FKBP5 SAP30 IFNGR1 PER1 CCNA1 IL13RA1 CXCR4 CCL20 IL1R2 TMT1A ZBTB16 SDC2 OLAH IRAK3 KLF9 LPL SAMSN1 TSC22D3 ACSL1 TMEM39A FLT3 RHOH CEBPD ADORA3
TLR2 CPD AREG NFKBIA ZFP36L2

Down in MCF7 cells (5):
- DAPK3 (death associated protein kinase 3)
- DHX9 (DExH-box helicase 9)
- GGA2 (golgi associated, gamma adaptin ear containing, ARF binding protein 2)
- MIR637 (microRNA 637)
- NPM3 (nucleophosmin/nucleoplasmin 3)

Up in MCF7 cells (2):
SLC7A11, S100A8

Down in PC3 cells (1):
IL1B

Up in PC3 cells (6):
- DUSP1 (dual specificity phosphatase 1)
- EFNB2 (ephrin B2)
- MT1X (metallothionein 1X)
- NAV2 (neuron navigator 2)
- NNMT (nicotinamide N-methyltransferase)
- PLAT (plasminogen activator, tissue type)

Compound: budesonide
